Organism: Homo sapiens
Source: Enrichr library LINCS L1000 Chem Pert Consensus Sigs
Set type: genes differentially expressed after treatment with a drug or compound
Resource: https://maayanlab.cloud/sigcom-lincs/#/Download

Up-regulated or higher (246):
ABCC1, ADAMTS1, ADH7, AHCYL1, AK4, AKT3, ALCAM, ALDH3A1, AQP3, AQP4, ARHGAP32, ARL8B, ASPH, ATP1A1, ATP2B1, ATP9A, ATRX, AUTS2, BHLHE41, CALD1, CARMIL1, CAST, CCK, CD52, CD82,
CDH2, CDK9, CEACAM5, CEACAM6, CELSR2, CES1, CFD, CHL1, CHMP6, CHRM3, CIRBP, CITED2, CLCA4, CLDN1, CLDN10, CLEC11A, CLIC3, CMAS, CNN1, CNR1, COMT, CRIP2, CRISP3, CRNN, CRYM,
CSRP2, CSTA, CXADR, CXCL5, CXCL6, CXCL8, CYFIP1, CYP24A1, DACH1, DIO2, DPP8, DPYD, DUOX2, DYNLT3, DYRK1A, EHF, EIF2S1, EIF2S3, EIF3D, EIF5A, ENC1, EPHA3, EREG, ERGIC3, ERO1A,
FAM3C, FGFR3, FGG, FHL1, FLNA, FOXC1, FUBP1, FXYD3, FZD6, GABRA5, GALNT12, GALNT7, GAPDH, GAS1, GATA6, GLTP, GLUL, GNAI1, GNG11, GOLGA8A, GOLT1B, GPD1L, GPM6A, GPR37, GREM1,
GSN, GULP1, HAT1, HIVEP2, HLF, HLTF, HNRNPH1, HOPX, HS3ST1, ID4, IGFBP5, IKBKE, IL1R1, ITPR1, KCNN4, KDELR3, KDM3A, KLK11, KRT13, KRT19, KYNU, LBH, LMO4, LOX, LRP4,
LTBP3, LUC7L2, LY6D, MAB21L2, MAGEA12, MAGEA3, MAGEA6, MAL, MBD2, MBOAT7, MEIS1, MMD, MMP12, MMP7, MUC5AC, MYLK, MYT1L, NBEA, NCALD, NEBL, NFATC4, NKX3-1, NPTXR, NR2F1, NREP,
NRGN, OPHN1, P4HB, PBX1, PCNA, PDE4B, PDE8B, PDP1, PEX11A, PFKL, PHLDA1, PI3, PITX1, PKM, PLK2, PLOD2, PLPBP, PPP1R3C, PPP3CA, PREP, PRKAR2B, PRKCB, PRKCH, PRRX1, PSCA,
RARRES1, RBBP4, RELN, RGS20, RHCG, RND3, ROBO1, S100A7, S100P, SATB2, SCD5, SCEL, SDC4, SERPINA3, SERPINB3, SH3BGRL, SH3BP4, SLC12A2, SLC17A7, SLC2A10, SLCO1B3, SMAGP, SNAP25, SOSTDC1, SOX9,
SPINK5, SPOCK1, SPRR1A, SPRR1B, SPRR2B, SPRR3, SSX2IP, STAR, STAT1, STATH, STEAP1, TARBP1, TBC1D4, TBL1XR1, TCIM, TF, TFPI, TFRC, TGIF1, TM4SF1, TMEM100, TMEM123, TMPRSS11D, TNC, TOP2B,
TP63, TPD52L1, TPM2, TRIB2, TRIM2, TSPO, TTC3, TYMS, TYRP1, UPK1B, VSNL1, WFDC1, WIF1, WNT5A, WSB2, WWTR1, XRCC5, YWHAB, YWHAZ, ZBTB18, ZMIZ1

Down-regulated or lower (245):
SORBS3, QPRT, TXNDC9, THY1, TAX1BP3, RGCC, PXN, ALOX5, SIRT3, PLXDC1, LPCAT1, IFIT1, PSMB8, CSAD, FCGR2A, MRPL9, RP2, AGTPBP1, PIEZO2, NLGN4X, UCP2, FOXO1, HOXB6, TSPAN7, CSF2RB,
EVI2A, CASP3, FYB1, PTPRE, SV2C, TMEM176A, SEMA3G, SIGLEC1, CX3CR1, GPR65, LST1, GPR183, FBN2, WT1, CLEC4A, GIMAP4, LAMB1, ADGRE2, CASP10, CALCB, POP5, AKR1C3, NXN, CPVL, LAMB3,
RTN1, COL4A6, KCTD12, ADGRF5, MXRA5, GPX3, PSTPIP2, BHMT2, RGS5, ADCY7, ISLR, SNX10, SERPINA1, FRZB, DHDDS, ARMCX6, MFAP2, KIF1A, RET, SCGB1D2, TLR2, SLC3A1, PGAM1, MEOX2, KDR,
PELI1, GAL, CDC20, RBBP8, ICAM2, PLXNC1, ZBTB20, AKR7A2, JCHAIN, CD14, TCF7L1, BMP2K, SLCO2B1, G0S2, CCZ1B, P2RY14, AKR7A3, ADGRE5, VDR, MRPS15, NELFE, GATA2, MS4A6A, MINPP1, CALCA,
NID1, BANP, TTC39A, CNPY3, CRISPLD2, ACOT13, SCGB2A1, SNRNP25, CLEC7A, VEGFA, SGCB, ESR1, DEGS1, MPPED2, AIF1, SIDT2, AQP1, ANK2, FASTKD5, STK10, MFAP5, SCGB2A2, CD93, SULT1A1, GUCY1A1,
CDH1, GAS6, IGF1, CDH5, CANT1, PLSCR3, NACAD, HLA-DQB1, STAB1, TUBB2B, PNMA8A, ITM2A, AOC1, PTGER3, CDA, DYSF, FCER1G, HTR3A, ECI1, ABAT, CCL19, UROD, MRPL16, CDKN2A, C1QB,
TP53I3, RCAN2, FPR1, ABCG2, MTCH1, PON3, SPON2, NINJ2, ODC1, IGHMBP2, ABCC10, ANPEP, OLFML3, SCAF4, FCGR2C, HCK, PSAT1, PTN, MRPL15, RNF5, GRIA2, HSPA1A, EDNRA, ASNS, CXCL13,
SCUBE2, CD163, COA3, NVL, TRAPPC3, FGL2, CCNE1, ADA2, CCDC86, LPL, CLEC3B, LSM5, CD36, CGA, NRIP3, SHLD2, CXCL14, PTP4A3, MCUR1, GTPBP8, C3AR1, CYTIP, SLC26A2, GIMAP5, OLFML2A,
KRT14, CLIC5, CCR2, ARG2, TMEM176B, SLC20A1, AKR1C1, UGDH, UBR4, GIMAP6, ASS1, HSPA2, CXCL10, PTPRC, TYROBP, RPS4Y1, PTEN, SPON1, PODXL, SMTN, C1QA, ABCG1, IL32, KLK5, PLAAT3,
MMP9, SFRP4, CCL8, CILP, NOTCH1, LGALS2, BABAM1, CASP1, CHI3L1, SERPINB9, SAMSN1, CD48, CTSK, CLC, ALOX5AP, SLC2A1, COL14A1, STIMATE, TEX10, ITGAM

Gene set: Lacitol
